# Dexrazoxane

Organism: Homo sapiens
Source: Enrichr library Proteomics Drug Atlas 2023
Set type: proteins whose abundance changes after treatment with a compound
Resource: https://www.nature.com/articles/s41587-022-01539-0

Up-regulated or higher (148):
CD82 COTL1 EIF5A2 SGCB RBM4B HSBP1 FSIP2 NFE2L1 TROAP TIGD2 IFI30 TNXB CYBRD1 METTL25 WDR24 BORA DOCK3 AZGP1 ADSS1 KCNK1 GPATCH2L PTPDC1 PHLDA3 FRK ADGRF1
MSX2 NMU HMGB2 RBMS1 SPCS1 KMT2B RPS25 TSLIG3C PPP1R14B TNS2 MOCOS RAC3 DCBLD1 UBL5 IER3IP1 DOP1A DEAF1 PRKAA2 EYS ATP5F1D ZNF787 CDC25B MDM2 TP53I3 ATP6V1F
KDM4C KLHL2 CCDC158 IMP3 VWA1 CCND1 SPATA2 RPS18 ABCD4 MAP2K5 KCMF1 MCOLN1 ZNF3 MARVELD3 TSPAN4 PAQR7 VAV1 DST ARL5A MT1X H1-5 CBX7 MBOAT2 CDKN1A FAM222B
ZMYM5 MRPS12 NOL12 SLC30A3 HNRNPDL NAV2 F2RL1 HNRNPU CETN1 ZNF337 ATG14 LRRFIP1 IMMT RALB ABI1 SLC16A10 FMNL3 GXYLT1 TGIF1 SLC30A6 NHP2 TIMM9 IPMK RFTN1 DRC4
RPL12 RNF135 MYH6 BCOR KAZN MTHFD2L H1-2 KIF26A EPHB4 ZNF652 EMC10 RAB5IF AKAP6 FBXL4 ATMIN TMC6 JMJD8 VAMP8 DYNLT3 TRO S100A6 PCNX3 RPL23A RPL15 RNF126
IGF1R CCNDBP1 RYBP RPL37 CCDC18 ENTR1 FAT4 PRR3 MCOLN3 EIF4E2 AGFG2 HSH2D PPHLN1 KIAA0586 SYNGR2 MCRIP1 SHPRH TEDC2 RPL26L1 TPRG1L TBC1D25 SLC4A3 FAM120C

Down-regulated or lower (146):
- GPD1 (glycerol-3-phosphate dehydrogenase 1)
- TM7SF2 (transmembrane 7 superfamily member 2)
- TUBB4A (tubulin beta 4A class IVa)
- FKBPL (FKBP prolyl isomerase like)
- RAB37 (RAB37, member RAS oncogene family)
- CCDC110 (coiled-coil domain containing 110)
- SPOPL (speckle type BTB/POZ protein like)
- HYKK (hydroxylysine kinase)
- ZBED5 (zinc finger BED-type containing 5)
- LMCD1 (LIM and cysteine rich domains 1)
- CD63 (CD63 molecule)
- CKM (creatine kinase, M-type)
- UQCC2 (ubiquinol-cytochrome c reductase complex assembly factor 2)
- MEST (mesoderm specific transcript)
- PSMB9 (proteasome 20S subunit beta 9)
- PARD6A (par-6 family cell polarity regulator alpha)
- VKORC1 (vitamin K epoxide reductase complex subunit 1)
- ZDHHC9 (zDHHC palmitoyltransferase 9)
- ADAM22 (ADAM metallopeptidase domain 22)
- JAG1 (jagged canonical Notch ligand 1)
- HIPK1 (homeodomain interacting protein kinase 1)
- B2M (beta-2-microglobulin)
- PCYOX1L (prenylcysteine oxidase 1 like)
- ZBTB39 (zinc finger and BTB domain containing 39)
- CLDN3 (claudin 3)
- PPARD (peroxisome proliferator activated receptor delta)
- CRELD2 (CRELD disulfide isomerase 2)
- AMN1 (antagonist of mitotic exit network 1 homolog)
- PLGRKT (plasminogen receptor with a C-terminal lysine)
- NEMP2 (nuclear envelope integral membrane protein 2)
- DUOX1 (dual oxidase 1)
- PDCD10 (programmed cell death 10)
- ANKRD16 (ankyrin repeat domain 16)
- DERPC (DERPC proline and glycine rich nuclear protein)
- CCS (copper chaperone for superoxide dismutase)
- CLGN (calmegin)
- REEP1 (receptor accessory protein 1)
- SERF2 (small EDRK-rich factor 2)
- OSER1 (oxidative stress responsive serine rich 1)
- TM7SF3 (transmembrane 7 superfamily member 3)
- TMEM237 (transmembrane protein 237)
- SLC4A11 (solute carrier family 4 member 11)
- MCL1 (MCL1 apoptosis regulator, BCL2 family member)
- MGMT (O-6-methylguanine-DNA methyltransferase)
- ARHGAP28 (Rho GTPase activating protein 28)
- TMED1 (transmembrane p24 trafficking protein 1)
- IL17RB (interleukin 17 receptor B)
- USP53 (ubiquitin specific peptidase 53)
- MSMO1 (methylsterol monooxygenase 1)
- ZNF584 (zinc finger protein 584)
- ERBB3 (erb-b2 receptor tyrosine kinase 3)
- FAM117A (family with sequence similarity 117 member A)
- AOC1 (amine oxidase copper containing 1)
- ZNF275 (zinc finger protein 275)
- GPRASP2 (G protein-coupled receptor associated sorting protein 2)
- PAQR4 (progestin and adipoQ receptor family member 4)
- CAPN6 (calpain 6)
- ORC3 (origin recognition complex subunit 3)
- SFI1 (SFI1 centrin binding protein)
- CCAR2 (cell cycle and apoptosis regulator 2)
- SIRT3 (sirtuin 3)
- PTTG1IP (PTTG1 interacting protein)
- CXCL16 (C-X-C motif chemokine ligand 16)
- C5 (complement C5)
- COL14A1 (collagen type XIV alpha 1 chain)
- RARA (retinoic acid receptor alpha)
- NAA38 (N-alpha-acetyltransferase 38, NatC auxiliary subunit)
- H3-3A (H3.3 histone A)
- SLC30A7 (solute carrier family 30 member 7)
- ZNF696 (zinc finger protein 696)
- POLR2J (RNA polymerase II subunit J)
- MPV17 (mitochondrial inner membrane protein MPV17)
- VCF1 (VCP nuclear cofactor family member 1)
- GON7 (GON7 subunit of KEOPS complex)
- MINDY4 (MINDY lysine 48 deubiquitinase 4)
- SCD (stearoyl-CoA desaturase)
- TSPOAP1 (TSPO associated protein 1)
- MAP3K1 (mitogen-activated protein kinase kinase kinase 1)
- IRAK2 (interleukin 1 receptor associated kinase 2)
- CTDSP1 (CTD small phosphatase 1)
- TMEM179B (transmembrane protein 179B)
- NR2C2AP (nuclear receptor 2C2 associated protein)
- BSPRY (B-box and SPRY domain containing)
- F8 (coagulation factor VIII)
- TUSC2 (tumor suppressor 2, mitochondrial calcium regulator)
- ZFP90 (ZFP90 zinc finger protein)
- HPS4 (HPS4 biogenesis of lysosomal organelles complex 3 subunit 2)
- NMNAT3 (nicotinamide nucleotide adenylyltransferase 3)
- PCBD2 (pterin-4 alpha-carbinolamine dehydratase 2)
- RMDN2 (regulator of microtubule dynamics 2)
- DMTN (dematin actin binding protein)
- TOP2B (DNA topoisomerase II beta)
- PDXK (pyridoxal kinase)
- GUK1 (guanylate kinase 1)
- ROS1 (ROS proto-oncogene 1, receptor tyrosine kinase)
- FHIT (fragile histidine triad diadenosine triphosphatase)
- CAV2 (caveolin 2)
- HMGN4 (high mobility group nucleosomal binding domain 4)
- RNF130 (ring finger protein 130)
- VWA5B2 (von Willebrand factor A domain containing 5B2)
- PARPBP (PARP1 binding protein)
- TEAD2 (TEA domain transcription factor 2)
- DOLK (dolichol kinase)
- RPL26 (ribosomal protein L26)
- HAPLN3 (hyaluronan and proteoglycan link protein 3)
- UST (uronyl 2-sulfotransferase)
- ZNF451 (zinc finger protein 451)
- CREG1 (cellular repressor of E1A stimulated genes 1)
- ADAP2 (ArfGAP with dual PH domains 2)
- DCDC1 (doublecortin domain containing 1)
- HACD1 (3-hydroxyacyl-CoA dehydratase 1)
- TUFT1 (tuftelin 1)
- TMEM168 (transmembrane protein 168)
- ANAPC11 (anaphase promoting complex subunit 11)
- CDK2AP1 (cyclin dependent kinase 2 associated protein 1)
- ARL6IP6 (ARF like GTPase 6 interacting protein 6)
- SON (SON DNA and RNA binding protein)
- ERICH5 (glutamate rich 5)
- HSPA8 (heat shock protein family A (Hsp70) member 8)
- TMEM87B (transmembrane protein 87B)
- DNAH9 (dynein axonemal heavy chain 9)
- RAB29 (RAB29, member RAS oncogene family)
- RASSF3 (Ras association domain family member 3)
- HACD2 (3-hydroxyacyl-CoA dehydratase 2)
- EMP3 (epithelial membrane protein 3 (MAM blood group))
- PLEKHG2 (pleckstrin homology and RhoGEF domain containing G2)
- ARG2 (arginase 2)
- CDC25A (cell division cycle 25A)
- PRKD1 (protein kinase D1)
- TMEM231 (transmembrane protein 231)
- SELENOK (selenoprotein K)
- SP140 (SP140 nuclear body protein)
- TMPO (thymopoietin)
- MINDY2 (MINDY lysine 48 deubiquitinase 2)
- ZRSR2 (zinc finger CCCH-type, RNA binding motif and serine/arginine rich 2)
- ZFHX4 (zinc finger homeobox 4)
- NUS1 (NUS1 dehydrodolichyl diphosphate synthase subunit)
- ZNF394 (zinc finger protein 394)
- PLEKHO2 (pleckstrin homology domain containing O2)
- FRMPD3 (FERM and PDZ domain containing 3)
- CEPT1 (choline/ethanolamine phosphotransferase 1)
- SFR1 (SWI5 dependent homologous recombination repair protein 1)
- SAXO6 (stabilizer of axonemal microtubules 6)
- NCKAP5L (NCK associated protein 5 like)
- STOML1 (stomatin like 1)
- PHPT1 (phosphohistidine phosphatase 1)
